Gene set: MGS1313 Murine left ventricle E14p5 v E12p5 GSE51483
Species: Mus musculus
Database: Enrichr library SysMyo Muscle Gene Sets
Study: GSE51483
Set type: genes differentially expressed in disease samples or models against controls
Resource: http://sys-myo.rhcloud.com/

Up-regulated or higher (202):
2300009A05Rik, 2500002B13Rik, 4732491K20Rik, 6720427I07Rik, Aamdc, Abca8a, Abhd14a, Ablim3, Acaa2, Acadl, Acsl1, Ahnak, Akap1, Anxa1, Anxa4, Aoc3, Asb10, Asb11, Atg4d, Atp5f1e, C230035I16Rik, Card19, Carns1, Casq2, Cav1,
Cav2, Cav3, Cavin4, Ccdc82, Cdkn2c, Cebpzos, Cep128, Chchd6, Chkb, Chst1, Chst7, Cidea, Ckm, Cldn5, Clec14a, Clec1a, Clec2d, Clec4n, Cox7a1, Cox8b, Cpa1, Cpa3, Cyp39a1, Cytl1, Depp1,
Dhrs7c, Dmac1, Dmkn, Dnajc4, Dnase1l1, Dpt, Dvl1, Eci1, Ecrg4, Eef2k, Efna1, Emp2, Hlf, Esam, Esrra, Fabp4, Fabp7, Fap, Fgf18, Fhl2, Fmc1, Foxs1, Fuom, Fxn, G0s2,
Galnt18, Gas6, Gimap4, Gimap8, Gm11266, Gm11716, Gng11, Gng2, Gpihbp1, Gpr37, Gpsm1, Gramd4, Hacl2, Hhatl, Hip1r, Hsdl2, Hspb6, Ift43, Igfbp6, Il10rb, Isg20, Bri3, Ivns1abp, Kank3, Kcnj8,
Kcnq1, Klf15, Klhl40, L2hgdh, Limd1, Lrrc3b, Lynx1, Macrod1, Mcee, Meox2, Metrnl, Mgll, Miga2, Mlf1, Mlycd, Mmaa, Mt1, Mt2, Mtfp1, Mtln, Mxd3, Myct1, Myom2, N4bp3, NCBP2-AS2,
Ndrg1, Ndufa1, Ndufa6, Ndufaf5, Nfkbia, Nr3c2, Nr5a2, Nrap, Nrarp, Nrtn, Obscn, Pacsin3, Pdgfa, Perp, Pik3ip1, Pik3r6, Pkig, Pla1a, Plcd3, Plekhf1, Rbp7, Popdc1, Popdc3, Ppara, Prrg3,
Psmg4, Ptgds, Ptp4a3, Ptpn18, Rab17, Rapsn, Rasl12, Rdh14, Rdm1, Rgcc, Rilp, Rnf207, S100a1, S100a16, Cd36, Selenbp1, Selenow, Sema3g, Sema7a, Septin4, Aig1, Sh3kbp1, Sirt3, Slc2a4, Slc35f5,
Smim5, Smox, Snx21, Sox17, Sox18, Sparcl1, Spc24, Srpx, Ss18l2, St8sia4, St8sia6, Stap2, Strip2, Tcf15, Thap4, Timm9, Tmem255a, Tmem35a, Tnfaip8l1, Tnni3, Trim63, Tslp, Tst, Ushbp1, Vldlr,
Vsir, Zfp30
